RUNX1 KO MOUSE GSE46970 CREEDSID GENE 1446
Mus musculus, Enrichr library TF Perturbations Followed by Expression

Study: GSE46970
Set type: genes differentially expressed after knockdown, knockout, mutation or overexpression of the named gene
Resource: http://www.ncbi.nlm.nih.gov/geo/

Up-regulated or higher (169):
Rpl13, Chchd10, Sash1, Malat1, Ackr5, Cdk4, Col4a1, Rplp2, Smad1, Bmp2, Bst2, Midn, Rpl23, Eng, Rps19, Plagl1, Snhg12, Cd81, Ednrb, Rps28, T, Ero1a, Rabggtb, Lefty2, Cd164,
Tspan13, Ddit4, Rps24, Igfbp2, Rplp0, Basp1, Hspa8, Eomes, Rps29, Pald1, Nid1, Elk3, Slc25a3, Rpl28, Fstl1, Ice1, Cd24a, Slc25a4, Meis2, Fau, Prom1, Rpl10, Actg1, Hmcn1, Rpl5,
Tll1, Rps4x, B2m, Sh3bp5, Rplp1, Fbn2, Id1, Btg1, Mixl1, Tfpi, Laptm4a, Rps10, Rdx, Selenop, Saraf, Ctsd, Eef2, Naca, Col4a2, Rpl34, Gns, Otx2, Psap, Asb4, Rps8,
Rpl37a, Dusp6, Emb, Lhx1, Marcks, Golga7, Rps12, Lamp2, Igf2r, Ptma, Oaz1, Pcolce, Snx3, Rpl3, Plvap, Ppia, Rps21, Gja1, Clptm1l, Rpl26, Uqcrh, Rps2, Pde2a, Id3, Phldb2,
Actb, Snrk, Cs, Elovl5, Rpl18a, Akap12, Snhg6, Rpl9, Lamp1, Polr2g, Hsp90ab1, Rpl31, Tpt1, Hopx, Gas5, Cstf2t, Uba52, Id2, Eif4a2, Snhg8, Cox8a, Nrp2, Rps15, Cstb, Rps7,
Sgk1, Itm2b, Sulf2, Rps27a, Oit3, Socs3, Sox11, Rpl7, Chordc1, Plpp3, Cripto, Bex4, Rps23, Uqcr11, Rpl15, Eef1a1, Igfbp5, Rpl7a, Rpl13a, Lhfpl6, Cmtm3, Cox4i1, Clec1b, Plxnd1, Rps5,
Cdh11, Rps14, Eef1b2, Emcn, Gng11, Rpl8, Rpl36a, Rpl11, Cemip2, Gsto1, Rpl4, Mrc1, Peg3, Rpl38, Rps26, Pxdn, Tmsb10, Rpl27a, Dlc1

Down-regulated or lower (357):
Rbbp7, Hnrnpa2b1, Fkbp3, Btf3, Fcer1g, H2ax, Dnajc9, Zranb2, Ackr3, Psat1, Isg20l2, Arpc4, Slc2a1, Tmem131, Asnsd1, Samm50, Ythdc1, Cmas, Ywhae, Myb, Nars1, Fnta, Odc1, Ptpre, Park7,
Cks2, Tagln, Mettl9, Set, Dnmt1, Ddx1, Rap1a, Larp4b, H3f3a, RPS4XP3, Pam16, Slc25a5, Stt3b, G3bp2, Rcc2, Lyar, Bmp4, Cse1l, Tcp1, Lbr, Gars1, Tpi1, Atp5pb, Cth, Capza1,
Itm2a, Plcg2, Eif5a, Gsta4, Plek, Bex1, Psmb5, Clic4, Psph, Dppa4, Slc2a3, C1qbp, Nxt1, Paics, Utp3, Mrpl12, Fth1, Tmem158, Eif2s1, Ndufa9, Mcm7, Phf10, Inka1, Mki67, Sh3bgrl3,
Elob, Fasn, Tmem123, H1f0, Qdpr, Grb10, Ppp1cc, Fkbp1a, Rab11a, Ezh2, Ifrd1, Cd9, Asns, Rbm7, Tjp1, Tex30, Rab5a, Nop56, Psmb2, Eif4a1, Cdk9, Gar1, Luc7l3, P4hb, Brk1,
Anp32b, Vapa, Srm, Atp5f1a, Ndufa8, Igfbp3, Meg3, Aplnr, Chac1, Bud31, Gmnn, Afap1l1, Ptp4a2, Cox6c, Tipin, Vbp1, Eif2s2, Eif1, Psmg1, Dnmt3b, Hnrnpu, Jun, Prim1, Rrs1, Apex1,
Ppp1cb, Lig1, Naa38, Kti12, Dkc1, Eif3i, Prkar2b, Zc3hav1l, Igf1, Dnajc8, Mrfap1, NR1I4, Pcna, Srsf2, Psma4, Ssrp1, Snx5, Ciao2a, Pnrc2, Igf2bp1, H2az1, Ndufc1, Fdps, Hdgf, Mcm6,
Hexa, Cdk2ap1, Sf3a3, Cks1b, Selenok, Eif4ebp1, Idi1, Rheb, Atf4, Mat2a, Txndc17, Dtymk, Stard8, Cnbp, Krt18, Ddx39a, Actc1, Pla2g4a, Gnai2, Iars1, Rab1a, Manf, Kpna2, Itga2b, Tmem88,
Uba2, Cyp26a1, Pfn1, Snx17, Pwwp3b, Usp1, Ywhah, Uqcrb, Ube2d3, Rbbp4, Hmga2, Fbl, Cyrib, Gadd45g, Srsf9, Tomm20, Tars1, H19, Spcs2, Mthfd2, Cdc20, Creg1, Cd34, Dek, Srsf1,
Phgdh, Sp3, Hmgb3, Npl, Ctbp2, Tex10, Pgk1, Tfdp1, Galnt1, Hnrnpul1, Cdca8, Denr, Ppp2ca, Snrnp40, Ccni, Lsm5, Mrpl39, Calm1, Actr2, Wtap, Alox5ap, Ddx5, Rpl27, Magoh, Nrp1,
Cetn3, Cdc6, Ybx1, Galk1, Ddx3x, Snrnp27, Krt8, Smc4, Fli1, Actr3, Gapdh, Vim, U2af1, Ldha, Mtx2, Ampd2, Rnd2, Eif4g2, Med7, Wdr45b, Birc5, Topors, Cct6a, Tyms, Ppp1r15a,
Ran, Larp7, Kctd12, Dhx15, Oser1, Limd2, Mrpl22, Emg1, F2r, Atf1, Pmp22, Prdx1, Psma3, Glrx5, Lsm3, Ier2, Calm2, Sumo1, Ywhaq, Spc24, Rsl1d1, Crlf3, Cnn3, Fermt3, Hhex,
Prtg, Gpx1, Ppp1r13b, Cat, Psmb4, Slc3a2, Crabp1, Mcm5, Ptpn12, Ywhaz, Lars1, Fn1, Cox5a, Nucleolin, Mest, Phc1, Nfe2, H3f3b, Tpm1, Hdac1, Aldoa, Mogat2, Arf6, Cggbp1, Rps6ka6,
Cdc42, Ifitm1, Ndufv2, Pomp, Arl14ep, Rbm45, Lamtor5, Egr1, Gstm5, Ybx3, Rhoa, Ssb, Esam, Ube2e1, Etv2, Gpc3, Srp19, Snrpe, Arhgap11a, Hmgb2, Mcm4, M6pr, Psmd14, Dgkz, Hint1,
Ranbp1, Upp1, Phlda1, Hycc1, Cfc1, Atf3, Mrpl23, Hmgn1, Gcsh, Slc7a5, Jpt2, Rad21, Tmem223, Tal1, Phlda2, Cct8, Casp8ap2, Rap1b, Hax1, Lyl1, Snrpd2, Haus1, Pkdcc, Atp6v1c1, Chtop,
Slbp, Cnot9, Sox7, Hnrnpa3, Lmnb1, Dynll2, Uhrf1
